Organism: Homo sapiens
Source: Enrichr library LINCS L1000 Chem Pert
Set type: genes differentially expressed after treatment with a drug or compound
Resource: https://clue.io/

Up-regulated or higher (64):
ADAM11, ADAM2, ADCYAP1, AGER, ALDH6A1, ALDOA, AMACR, APEH, AQP8, ASRGL1, AURKA, BAZ2B, BHLHE40, BRD3OS, CACNB2, CASKIN2, CCDC144A, CCL5, CFH, CHL1, CLCNKB, CLEC1B, DPM2, DPT, DSP,
DVL2, DYNC1LI2, EIF1AX, ELK4, FBXO11, FUBP1, GABRA4, GAPDH, GDF11, GLO1, HESX1, HSPG2, MAPRE3, MFNG, NFIB, NOS3, NPC1, PAF1, PKLR, PLS1, PPP1CA, PROM1, RAE1, RASA1, REEP5,
RREB1, RSU1, SLC25A46, SLC27A3, SMYD3, SNCA, TAF6, TAPBPL, TCTA, THAP11, TIPARP, UTP25, WFDC8, WIPI1

Down-regulated or lower (68):
- DDX18 (DEAD-box helicase 18)
- BTD (biotinidase)
- AKT1 (AKT serine/threonine kinase 1)
- ADCY2 (adenylate cyclase 2)
- SLC37A4 (solute carrier family 37 member 4)
- MTMR7 (myotubularin related protein 7)
- CTTN (cortactin)
- GNAS (GNAS complex locus)
- AIMP2 (aminoacyl tRNA synthetase complex interacting multifunctional protein 2)
- CHRNG (cholinergic receptor nicotinic gamma subunit)
- ANKMY2 (ankyrin repeat and MYND domain containing 2)
- COL5A1 (collagen type V alpha 1 chain)
- VGLL4 (vestigial like family member 4)
- ITIH4 (inter-alpha-trypsin inhibitor heavy chain 4)
- GMIP (GEM interacting protein)
- CDKN2D (cyclin dependent kinase inhibitor 2D)
- ARL1 (ARF like GTPase 1)
- MAP2K2 (mitogen-activated protein kinase kinase 2)
- PPP1R17 (protein phosphatase 1 regulatory subunit 17)
- PTMA (prothymosin alpha)
- ANXA11 (annexin A11)
- APC2 (APC regulator of Wnt signaling pathway 2)
- SH3BP5 (SH3 domain binding protein 5)
- EZH2 (enhancer of zeste 2 polycomb repressive complex 2 subunit)
- MTERF3 (mitochondrial transcription termination factor 3)
- ERG (ETS transcription factor ERG)
- CILP (cartilage intermediate layer protein)
- GUCY1A2 (guanylate cyclase 1 soluble subunit alpha 2)
- EED (embryonic ectoderm development)
- DLX4 (distal-less homeobox 4)
- NBR1 (NBR1 autophagy cargo receptor)
- DAXX (death domain associated protein)
- AKAP13 (A-kinase anchoring protein 13)
- B3GALT2 (beta-1,3-galactosyltransferase 2)
- ALOX12B (arachidonate 12-lipoxygenase, 12R type)
- AP1M2 (adaptor related protein complex 1 subunit mu 2)
- GTF2H5 (general transcription factor IIH subunit 5)
- ADK (adenosine kinase)
- CNTLN (centlein)
- STAT5B (signal transducer and activator of transcription 5B)
- IKBKE (inhibitor of nuclear factor kappa B kinase subunit epsilon)
- ADRB2 (adrenoceptor beta 2)
- CDH18 (cadherin 18)
- GRN (granulin precursor)
- FAM215A (family with sequence similarity 215 member A)
- GJB5 (gap junction protein beta 5)
- BTBD7 (BTB domain containing 7)
- CNPY2 (canopy FGF signaling regulator 2)
- CCND1 (cyclin D1)
- FOLH1 (folate hydrolase 1)
- ESRRA (estrogen related receptor alpha)
- SLC5A6 (solute carrier family 5 member 6)
- PRUNE1 (prune exopolyphosphatase 1)
- TCF20 (transcription factor 20)
- WASF3 (WASP family member 3)
- MYL9 (myosin light chain 9)
- EPOR (erythropoietin receptor)
- CDC16 (cell division cycle 16)
- GABRG2 (gamma-aminobutyric acid type A receptor subunit gamma2)
- SLC1A1 (solute carrier family 1 member 1)
- ASNS (asparagine synthetase (glutamine-hydrolyzing))
- DRAM1 (DNA damage regulated autophagy modulator 1)
- NCR3 (natural cytotoxicity triggering receptor 3)
- MEIS3P1 (Meis homeobox 3 pseudogene 1)
- COLGALT2 (collagen beta(1-O)galactosyltransferase 2)
- ANKRD2 (ankyrin repeat domain 2)
- ALOX12 (arachidonate 12-lipoxygenase, 12S type)
- TRIM2 (tripartite motif containing 2)

Gene list: CPC002 PC3 24H-pkc-412-10.0
